Gene set: CPC002 HA1E 24H-parthenolide-10.0
Species: Homo sapiens
Database: Enrichr library LINCS L1000 Chem Pert
Set type: genes differentially expressed after treatment with a drug or compound
Resource: https://clue.io/

Up-regulated or higher (123):
- MAPRE3 (microtubule associated protein RP/EB family member 3)
- CHMP6 (charged multivesicular body protein 6)
- NR0B2 (nuclear receptor subfamily 0 group B member 2)
- KIAA0753 (KIAA0753)
- ANKRD12 (ankyrin repeat domain 12)
- KLHL27 (kelch like family member 27)
- ANK2 (ankyrin 2)
- AHNAK (AHNAK nucleoprotein)
- CTSS (cathepsin S)
- C1orf116 (chromosome 1 open reading frame 116)
- RNMT (RNA guanine-7 methyltransferase)
- CTF1 (cardiotrophin 1)
- TNFRSF4 (TNF receptor superfamily member 4)
- CD6 (CD6 molecule)
- CEP104 (centrosomal protein 104)
- CCL5 (C-C motif chemokine ligand 5)
- CRY2 (cryptochrome circadian regulator 2)
- BCL2L10 (BCL2 like 10)
- ATRX (ATRX chromatin remodeler)
- ZNF83 (zinc finger protein 83)
- F13B (coagulation factor XIII B chain)
- AFF1 (ALF transcription elongation factor 1)
- FKBP1A (FKBP prolyl isomerase 1A)
- ADAP1 (ArfGAP with dual PH domains 1)
- RAD50 (RAD50 double strand break repair protein)
- FEN1 (flap structure-specific endonuclease 1)
- CCDC15 (coiled-coil domain containing 15)
- CACNA1I (calcium voltage-gated channel subunit alpha1 I)
- CD81 (CD81 molecule)
- ODR4 (odr-4 GPCR localization factor homolog)
- ZSCAN12 (zinc finger and SCAN domain containing 12)
- PAPPA2 (pappalysin 2)
- PMM2 (phosphomannomutase 2)
- HDAC6 (histone deacetylase 6)
- CLNS1A (chloride nucleotide-sensitive channel 1A)
- ELF5 (E74 like ETS transcription factor 5)
- CD209 (CD209 molecule)
- EI24 (EI24 autophagy associated transmembrane protein)
- ABHD2 (abhydrolase domain containing 2, acylglycerol lipase)
- SMC1A (structural maintenance of chromosomes 1A)
- MTCL1 (microtubule crosslinking factor 1)
- PRPF18 (pre-mRNA processing factor 18)
- ADRA1A (adrenoceptor alpha 1A)
- TRAPPC10 (trafficking protein particle complex subunit 10)
- CCR9 (C-C motif chemokine receptor 9)
- IMPG1 (interphotoreceptor matrix proteoglycan 1)
- KCNJ3 (potassium inwardly rectifying channel subfamily J member 3)
- FOXC2 (forkhead box C2)
- APOB (apolipoprotein B)
- ASMTL (acetylserotonin O-methyltransferase like)
- ZNF862 (zinc finger protein 862)
- CENPM (centromere protein M)
- ADAM23 (ADAM metallopeptidase domain 23)
- EHMT1 (euchromatic histone lysine methyltransferase 1)
- PTK2B (protein tyrosine kinase 2 beta)
- IFNAR1 (interferon alpha and beta receptor subunit 1)
- NRXN2 (neurexin 2)
- CCDC106 (coiled-coil domain containing 106)
- CGGBP1 (CGG triplet repeat binding protein 1)
- SYNGR3 (synaptogyrin 3)
- HCN2 (hyperpolarization activated cyclic nucleotide gated potassium and sodium channel 2)
- NR0B1 (nuclear receptor subfamily 0 group B member 1)
- B3GALT1 (beta-1,3-galactosyltransferase 1)
- CCND2 (cyclin D2)
- RBM6 (RNA binding motif protein 6)
- BDH2 (3-hydroxybutyrate dehydrogenase 2)
- HOXA11 (homeobox A11)
- ATXN2L (ataxin 2 like)
- HNRNPH2 (heterogeneous nuclear ribonucleoprotein H2)
- PMAIP1 (phorbol-12-myristate-13-acetate-induced protein 1)
- POU4F2 (POU class 4 homeobox 2)
- HLA-DMA (major histocompatibility complex, class II, DM alpha)
- APOE (apolipoprotein E)
- EPHA3 (EPH receptor A3)
- KHSRP (KH-type splicing regulatory protein)
- RB1 (RB transcriptional corepressor 1)
- ERAP1 (endoplasmic reticulum aminopeptidase 1)
- SPICE1 (spindle and centriole associated protein 1)
- ZNF821 (zinc finger protein 821)
- CLN3 (CLN3 lysosomal/endosomal transmembrane protein, battenin)
- JPT2 (Jupiter microtubule associated homolog 2)
- LINC01565 (long independently transcribed non-coding RNA 1565)
- RAC2 (Rac family small GTPase 2)
- ALG12 (ALG12 alpha-1,6-mannosyltransferase)
- KAZALD1 (Kazal type serine peptidase inhibitor domain 1)
- FAM149B1 (family with sequence similarity 149 member B1)
- PCK2 (phosphoenolpyruvate carboxykinase 2, mitochondrial)
- NDUFS3 (NADH:ubiquinone oxidoreductase core subunit S3)
- ERBB3 (erb-b2 receptor tyrosine kinase 3)
- VPS26C (VPS26 endosomal protein sorting factor C)
- AKT3 (AKT serine/threonine kinase 3)
- CHP2 (calcineurin like EF-hand protein 2)
- FAM184A (family with sequence similarity 184 member A)
- COL6A3 (collagen type VI alpha 3 chain)
- GBX2 (gastrulation brain homeobox 2)
- CANT1 (calcium activated nucleotidase 1)
- CRX (cone-rod homeobox)
- IGHM (immunoglobulin heavy constant mu)
- BRCC3 (BRCA1/BRCA2-containing complex subunit 3)
- ESR1 (estrogen receptor 1)
- CALM1 (calmodulin 1)
- EP300 (EP300 lysine acetyltransferase)
- P4HA2 (prolyl 4-hydroxylase subunit alpha 2)
- HLTF (helicase like transcription factor)
- BTN3A3 (butyrophilin subfamily 3 member A3)
- TAF1A (TATA-box binding protein associated factor, RNA polymerase I subunit A)
- ABCC5 (ATP binding cassette subfamily C member 5)
- ADD3 (adducin 3)
- DEXI (Dexi homolog)
- CDKN2A (cyclin dependent kinase inhibitor 2A)
- DLD (dihydrolipoamide dehydrogenase)
- FUT1 (fucosyltransferase 1 (H blood group))
- CASKIN2 (CASK interacting protein 2)
- CEP97 (centrosomal protein 97)
- CFLAR (CASP8 and FADD like apoptosis regulator)
- CA4 (carbonic anhydrase 4)
- CD40 (CD40 molecule)
- GYS1 (glycogen synthase 1)
- DCTN1 (dynactin subunit 1)
- FAM153A (family with sequence similarity 153 member A)
- GPATCH1 (G-patch domain containing 1)
- GDF11 (growth differentiation factor 11)
- SGF29 (SAGA complex associated factor 29)

Down-regulated or lower (139):
- AASS (aminoadipate-semialdehyde synthase)
- ABCC6 (ATP binding cassette subfamily C member 6)
- ABCC8 (ATP binding cassette subfamily C member 8)
- ACKR4 (atypical chemokine receptor 4)
- ACTG1 (actin gamma 1)
- ADAM18 (ADAM metallopeptidase domain 18)
- ADD3 (adducin 3)
- ADH5 (alcohol dehydrogenase 5 (class III), chi polypeptide)
- ADRA2A (adrenoceptor alpha 2A)
- ADRA2B (adrenoceptor alpha 2B)
- AKR1C3 (aldo-keto reductase family 1 member C3)
- AKT1 (AKT serine/threonine kinase 1)
- ALDH18A1 (aldehyde dehydrogenase 18 family member A1)
- ALDOB (aldolase, fructose-bisphosphate B)
- APC2 (APC regulator of Wnt signaling pathway 2)
- APMAP (adipocyte plasma membrane associated protein)
- APRT (adenine phosphoribosyltransferase)
- ARHGAP28 (Rho GTPase activating protein 28)
- ARPP19 (cAMP regulated phosphoprotein 19)
- ASMT (acetylserotonin O-methyltransferase)
- ASRGL1 (asparaginase and isoaspartyl peptidase 1)
- BTF3P11 (basic transcription factor 3 pseudogene 11)
- C11orf71 (chromosome 11 open reading frame 71)
- C14orf93 (chromosome 14 open reading frame 93)
- CA12 (carbonic anhydrase 12)
- CALM1 (calmodulin 1)
- CBFA2T2 (CBFA2/RUNX1 partner transcriptional co-repressor 2)
- CBLL1 (Cbl proto-oncogene like 1)
- CCDC91 (coiled-coil domain containing 91)
- CCL18 (C-C motif chemokine ligand 18)
- CCNH (cyclin H)
- CD47 (CD47 molecule)
- CD53 (CD53 molecule)
- CD55 (CD55 molecule (Cromer blood group))
- CD7 (CD7 molecule)
- CDH6 (cadherin 6)
- CDKL3 (cyclin dependent kinase like 3)
- CDKN2D (cyclin dependent kinase inhibitor 2D)
- CLPX (caseinolytic mitochondrial matrix peptidase chaperone subunit X)
- CNOT8 (CCR4-NOT transcription complex subunit 8)
- COCH (cochlin)
- COLGALT2 (collagen beta(1-O)galactosyltransferase 2)
- COPE (coat protein complex I subunit epsilon)
- COPS8 (COP9 signalosome subunit 8)
- COPZ2 (coat protein complex I subunit zeta 2)
- COQ8A (coenzyme Q8A)
- CR2 (complement C3d receptor 2)
- CRB1 (crumbs cell polarity complex component 1)
- CRYGA (crystallin gamma A)
- CSGALNACT2 (chondroitin sulfate N-acetylgalactosaminyltransferase 2)
- CTDP1 (CTD phosphatase 1)
- CTDSP1 (CTD small phosphatase 1)
- CUEDC1 (CUE domain containing 1)
- CUL9 (cullin 9)
- DAAM2 (dishevelled associated activator of morphogenesis 2)
- DCAF11 (DDB1 and CUL4 associated factor 11)
- DHX9 (DExH-box helicase 9)
- DPT (dermatopontin)
- DSG2 (desmoglein 2)
- DUSP1 (dual specificity phosphatase 1)
- DUSP26 (dual specificity phosphatase 26)
- EDN2 (endothelin 2)
- EHD2 (EH domain containing 2)
- EIF3M (eukaryotic translation initiation factor 3 subunit M)
- ELAVL4 (ELAV like RNA binding protein 4)
- ELSPBP1 (epididymal sperm binding protein 1)
- ENPP1 (ectonucleotide pyrophosphatase/phosphodiesterase 1)
- FNDC4 (fibronectin type III domain containing 4)
- GABBR2 (gamma-aminobutyric acid type B receptor subunit 2)
- GAD2 (glutamate decarboxylase 2)
- GGA2 (golgi associated, gamma adaptin ear containing, ARF binding protein 2)
- GOSR2 (golgi SNAP receptor complex member 2)
- GRID2 (glutamate ionotropic receptor delta type subunit 2)
- GRM4 (glutamate metabotropic receptor 4)
- HAX1 (HCLS1 associated protein X-1)
- HBB (hemoglobin subunit beta)
- HBS1L (HBS1 like translational GTPase)
- HLA-DRA (major histocompatibility complex, class II, DR alpha)
- HNRNPA3 (heterogeneous nuclear ribonucleoprotein A3)
- HNRNPL (heterogeneous nuclear ribonucleoprotein L)
- HUNK (hormonally up-regulated Neu-associated kinase)
- HUS1 (HUS1 checkpoint clamp component)
- ID4 (inhibitor of DNA binding 4)
- IDH3B (isocitrate dehydrogenase (NAD(+)) 3 non-catalytic subunit beta)
- IDH3G (isocitrate dehydrogenase (NAD(+)) 3 non-catalytic subunit gamma)
- IER3IP1 (immediate early response 3 interacting protein 1)
- IGFBP1 (insulin like growth factor binding protein 1)
- IGSF9B (immunoglobulin superfamily member 9B)
- IL22RA1 (interleukin 22 receptor subunit alpha 1)
- IQCH (IQ motif containing H)
- ISL1 (ISL LIM homeobox 1)
- ITGA5 (integrin subunit alpha 5)
- ITGA6 (integrin subunit alpha 6)
- JUN (Jun proto-oncogene, AP-1 transcription factor subunit)
- KATNA1 (katanin catalytic subunit A1)
- KIAA0509
- KIR3DL1 (killer cell immunoglobulin like receptor, three Ig domains and long cytoplasmic tail 1)
- KLHL20 (kelch like family member 20)
- KRT14 (keratin 14)
- LHFPL6 (LHFPL tetraspan subfamily member 6)
- MNAT1 (MNAT1 component of CDK activating kinase)
- NAV2 (neuron navigator 2)
- NDUFAF5 (NADH:ubiquinone oxidoreductase complex assembly factor 5)
- NET1 (neuroepithelial cell transforming 1)
- NEU2 (neuraminidase 2)
- NOTCH1 (notch receptor 1)
- NPAS2 (neuronal PAS domain protein 2)
- NPHP4 (nephrocystin 4)
- NRG1 (neuregulin 1)
- NRP1 (neuropilin 1)
- NUP133 (nucleoporin 133)
- OGFRL1 (opioid growth factor receptor like 1)
- P2RY2 (purinergic receptor P2Y2)
- PHC1 (polyhomeotic homolog 1)
- PHKA1 (phosphorylase kinase regulatory subunit alpha 1)
- PPFIBP2 (PPFIB scaffold protein 2)
- PPIA (peptidylprolyl isomerase A)
- PPID (peptidylprolyl isomerase D)
- PPIG (peptidylprolyl isomerase G)
- PPP2R5D (protein phosphatase 2 regulatory subunit B'delta)
- PREPL (prolyl endopeptidase like)
- PTPN13 (protein tyrosine phosphatase non-receptor type 13)
- PTPN21 (protein tyrosine phosphatase non-receptor type 21)
- PTPRC (protein tyrosine phosphatase receptor type C)
- RAB27A (RAB27A, member RAS oncogene family)
- RADX (RPA1 related single stranded DNA binding protein, X-linked)
- RGS2 (regulator of G protein signaling 2)
- SHTN1 (shootin 1)
- SMAD3 (SMAD family member 3)
- SNCA (synuclein alpha)
- SPAG7 (sperm associated antigen 7)
- STAMBP (STAM binding protein)
- TAF6 (TATA-box binding protein associated factor 6)
- THAP11 (THAP domain containing 11)
- TMED10 (transmembrane p24 trafficking protein 10)
- TSKU (tsukushi, small leucine rich proteoglycan)
- WDR83OS (WD repeat domain 83 opposite strand)
- XBP1 (X-box binding protein 1)
- ZNF132 (zinc finger protein 132)
